Organism: Homo sapiens
Source: Enrichr library LINCS L1000 Chem Pert
Set type: genes differentially expressed after treatment with a drug or compound
Resource: https://clue.io/

Up-regulated or higher (71):
AOX1, MLEC, ZNHIT3, CERK, GGCX, TDRD3, WASHC3, ZNF783, DOK4, RGS12, ZNF79, BAHCC1, PSG1, ATP1B1, ALDH9A1, ALG12, ZNF821, PRNP, KCNMA1, ADCY9, ABCB6, PMS2P5, PTMA, BCR, INTS9,
NFIB, ZNF10, ATN1, GRIN1, FKBP1A, CYP2E1, ALDH7A1, ZNF787, ADAM22, CCND2, CCT8, POLR2I, AGR2, GNAT1, NPM1, BRD3OS, ZNHIT6, ANAPC5, ZNF329, ASAP2, LOX, ANK2, HSPA13, LMX1B, RTN3,
ABI2, CLEC1B, ZNHIT2, NCR1, PPP6R1, KLHL27, ADAM23, HTR2C, PRPF18, DDX28, CHAC1, KCNK7, BCAR3, ITCH, HTR3A, APOBEC3A, PLA2G2E, ARID4B, ADAP1, ALDOA, CYP1A2

Down-regulated or lower (97):
CD36, SIKE1, DNAH17, GGA2, F11R, NOSIP, DSG2, ATP5MG, PPP1R14B, B9D2, ARHGAP35, CHRNA9, CD84, CDKN2D, SSTR3, CRTC3, ACSBG1, AKAP1, PRDX6, LOXL1, CTDP1, CHRNA4, STIMATE, DCAF11, DTX3,
EHD3, ERBIN, CUL9, ADSS2, BRAP, CYP2A7, AP3D1, DNAH9, STAMBP, PTGES, HNRNPA3, CD7, NR3C1, CARMIL1, EHD1, PRCP, CCDC59, BRD4, CTDSP1, RPL18, ADAM18, PLXNA1, AGA, SLC5A6, SLC3A2,
BTD, GDI2, RGS5, XBP1, PSMD9, ADCY2, AVPR1B, CEP72, COLGALT2, C6orf62, HHEX, ABCB6, ATG10, CREM, COCH, DHRS2, PXN, RADX, H2AC11, DOCK6, DMP1, PPARG, CAPN10, GULP1, EIF3M,
ASPH, LCOR, ID4, DNAJC4, BATF, TSKU, COL8A1, ATXN7L1, AKR1C1, ATXN3, SOX11, AP1M2, CILP, FAIM, APOC1, NAXD, C11orf71, CIZ1, ASMT, BCLAF1, FNDC4, AKT1

Set: CPC003 HA1E 24H-d 4476-10.0
